# Deflazacort

Organism: Homo sapiens
Source: Enrichr library LINCS L1000 Chem Pert Consensus Sigs
Set type: genes differentially expressed after treatment with a drug or compound
Resource: https://maayanlab.cloud/sigcom-lincs/#/Download

Up-regulated or higher (243):
ADAM28, AUTS2, PHLDA1, SLC38A1, STT3A, TGFBR3, MAB21L2, PDE4D, HOPX, DNAJA1, TMED2, SORBS3, MALL, ENPP2, TOX, ZNF721, FABP5, SMAD6, FCN3, LRRFIP1, ATP8B1, PFDN2, ADM, SPRR3, PLS1,
HMGB3, FGFR3, ATP1B3, UBE2N, PI3, SERPINB9, ENOPH1, RPP40, RCN2, EIF5, YWHAZ, CYTL1, RGS1, DNASE1L3, PSMD10, CLIC5, PTGDS, STAR, RRS1, RBM34, PLA2G2A, SERPINB5, DOCK9, COLEC11, ATP10A,
RAN, DLD, CBR3, NUTF2, PROS1, PPP3R1, BCL11A, CDC42, GPR161, SCARB1, THBD, EGLN3, PTGER2, ARHGDIA, LEFTY1, FASN, PTGS2, LITAF, ADORA2B, HRAS, EHF, SPINK5, TGIF2, ATP2C2, GPA33,
CST7, DDX27, KRT7, FABP1, KMT5A, EPHB2, SKP1, LGMN, PLK1, SLC44A4, MMP12, GPM6A, CFAP20, TMBIM4, PFDN6, PHLDA2, PLIN2, UGT2B17, AXL, ANP32A, STEAP3, PODXL, S100P, ALDH3A1, CHPT1,
MRTO4, SRSF3, CHP2, HOXC6, PLAAT3, HSD11B2, IRF4, CDKN1C, ITM2C, MPO, POLE2, SLC20A1, EIF2S3, ID1, SPRY2, CTSW, AKR1C2, PPOX, ABCG1, GZMB, NVL, CCNA2, PER2, MGST2, PID1,
PRG2, PIGK, LAPTM4B, ADIRF, ADD3, SLPI, CXCL12, NUP93, NR4A2, HSP90AA1, CDKN2C, HSPD1, CLCA4, RPIA, MXRA7, EIF4G1, SEMA3F, SIX1, DLST, CEACAM5, TDP2, GRHL2, EPN2, SLC22A4, MS4A3,
CXADR, CD69, ZG16, LIMCH1, CASP2, SLC26A2, CDC25A, FERMT1, TMEM9B, PTGES, MAP7, SLC39A8, BZW1, PTGIS, PLAC8, S100A2, TSPAN12, RGS5, RGCC, TM4SF1, CEACAM6, ZNF331, LILRA4, EXOC2, GNL3,
RNF125, RHOBTB3, CTR9, PTX3, AMIGO2, HNRNPL, UPK1B, MARCKS, TFRC, GLTP, YWHAB, TOMM34, NINJ2, MT1M, FOXC1, JMJD6, RBBP4, PRRG4, TENT5C, CTSZ, KRT19, HP, TDP1, INHBB, CRIP1,
MAGEA3, SIDT1, NXPE4, WT1, OSTF1, ACKR3, PWP1, DEGS1, ZDHHC14, CEACAM7, GPX2, KRT13, MUC16, EIF5A, MAGEA6, PITX1, TXN, MUC4, WSB2, DYNLL1, MRPL39, IRX5, VAMP8, WFDC1, CXCL8,
PRIM1, SRGN, ACSL5, GPR183, CXCR3, AGPAT5, MTDH, CYP4B1, MS4A12, COXFA4L2, SLC27A2, XK, SSR3, TRA2A, TRIM16, CDC42SE1, RFC2, HSP90B1

Down-regulated or lower (243):
ABAT, ACADVL, ACAP2, ACSL1, ACTA1, AHCYL1, ALOX5, ANXA4, APOD, AQP9, ARMCX1, ATF3, ATP1A1, AZGP1, BCL2L13, BEX1, BSG, CAPN3, CAPNS1, CASP10, CCNG2, CCNL2, CD36, CD52, CD55,
CDC25B, CDC34, CDK5RAP3, CFB, CHI3L2, CHIC2, CHRDL1, CKM, COL11A1, COLEC12, COPS7A, COQ8A, CORO1A, CRABP2, CRYAB, CRYBG1, CTSH, CTSO, CX3CR1, CXCL13, CYP1B1, DAPK1, DDIT4, DEPP1, DHRS2,
DHX40, DKK2, DMTF1, DNAJC10, DNTT, DPYD, DSP, DYSF, ECM1, EIF1AY, ENO2, FAM117A, FBL, FBXW7, FGR, FHL1, FLNA, FN1, GABRP, GAS7, GATA3, GDE1, GDF15, GLS, GLUL,
GNS, GOLM1, GPNMB, GPRC5B, GPX4, GREB1, GSAP, GSDME, GSTM3, GSTP1, HCFC1R1, HES1, HLA-B, HLA-C, HLA-F, HLA-G, HLF, HMG20B, HMGCS1, HPN, HSPBAP1, HTR2B, IER5, IFI30, IL32,
INHBA, IRF9, IRS1, IRS2, ITGAM, ITGB2, JUNB, KDM5D, KIAA0753, KLF10, KLF11, KLHDC2, KLHL41, KLK11, KLK5, KMO, KRT14, LAT2, LCK, LEF1, LGR5, LIPG, LPIN1, LRIG1, LTF,
LY96, MAGED1, MAGEF1, MFNG, MFSD12, MLF2, MME, MMP7, MYBPC1, MYH2, MYL2, MYOT, NADK, NAV2, NEU1, NFKBIB, NID2, NPY1R, NRCAM, OGDH, ORAI3, OS9, PAN2, PBXIP1, PDGFC,
PDLIM4, PDZK1, PDZRN3, PEG10, PELI1, PFKM, PFN2, PILRB, PKIG, PLA2G4C, PLCB1, PLEKHB1, PLXNB2, POLI, POLR2E, PSAP, PSMB8, PSMD2, PTN, RABAC1, RAPGEF2, RASGRP1, REV3L, RHOB, RIPOR2,
RPS4Y1, RTN2, RYR1, S100A12, S100A14, S100A6, S100A8, S100A9, SALL1, SAT1, SCGB1D2, SCGB2A2, SCUBE2, SERPINA1, SERPINA3, SFRP1, SFTPB, SIDT2, SLC16A6, SLC1A1, SMAD1, SMPX, SPON2, ST6GALNAC2, STAB1,
STAT6, SULT1C2, SUN1, SVIL, TBC1D4, TFF1, TFF3, TJP2, TLK2, TM4SF4, TMEM131L, TMEM176A, TMEM176B, TMEM259, TNC, TNIP1, TNNC2, TPD52L1, TPM3, TPSAB1, TPSB2, TRAPPC6A, TTN, TUBB2B, TUG1,
TXNIP, TYMP, UBQLN2, UQCR11, VAMP1, VGLL4, VTCN1, WASHC4, WDR13, WDR19, WIPI1, WIPI2, XPC, ZFAND5, ZFP36L1, ZMAT3, ZMYM2, ZNF12
